CPC006 HT29 24H-methylene blue-10.0
Homo sapiens, Enrichr library LINCS L1000 Chem Pert

Set type: genes differentially expressed after treatment with a drug or compound
Resource: https://clue.io/

Up-regulated or higher (168):
ANP32A, IL22RA1, ALDH1L1, ADD3, CREB3L1, MVB12B, ARHGEF15, IL17RC, GUCY1B2, GYS1, CDC14A, ARHGEF3, PLCE1, AP1M2, DDX28, GPR22, CCL18, CACNB2, BNC2, RAC2, FBXL12, CHRNA9, AKAP13, CRBN, ERLIN1,
HSPG2, ADH5, FUT1, GYPA, DUSP22, CMAS, SHTN1, UBQLN2, SPACA9, HSD17B11, SYNGR3, CFAP68, DNAH9, PPARG, CREB1, HRC, HECW1, AASS, AHR, POLD4, JUN, NPRL3, CDH3, ATP2B1, CCL25,
COL1A1, DCAF10, WASHC3, DDIT4, ATP6V1C1, CFH, HEMK1, BAP1, ARHGAP28, FBXO9, FBXO24, C11ORF48, ATRAID, SORBS3, GRID2, INPP5D, CBLL1, H3C11, PMM2, INTS3, CEP76, FAM53C, SH3BP5, TBC1D1, CAPG,
ADCY2, CLN3, SNCA, BTG3, ENDOU, ADCYAP1, CGGBP1, ADM, CDKN2A, B3GALT1, EDEM3, OAT, CEBPD, FDFT1, CBLB, GABRB3, CENPS, DNAI2, EPHA3, SLC27A3, PRKAG2, SMC1A, PROS1, DCAF6, BMP7,
BAHCC1, ANKRA2, CENPI, CPA4, ANKRD12, OR10J1, CALM1, PDGFA, OGT, CCDC106, FOXRED2, ERAP1, PAX4, AKT3, C5, JPT2, TMEM59L, PKLR, CLN8, KBTBD2, CDK4, TCERG1, ATG9A, FRMPD1, HEBP1,
ATP2B3, ACTG1, ABI2, BRD3OS, IRS4, ACSBG1, APEH, MARS1, MPC2, GUCY1B1, DNAJB4, DDX31, COL8A2, DRD2, ASRGL1, KLF9, FAM149B1, CCR9, MAIP1, PKP3, HLF, CDHR1, ALDH3A1, GATA1, AMDHD2,
CAPZA2, ASB4, TM9SF2, POP4, CPD, UNC93B1, APOE, DYNC2LI1, EP300, PWP1, APOB, CENPN, STIMATE, KIF2C, CYLD, CD81, RBMX, HLTF

Down-regulated or lower (116):
- CENPN (centromere protein N)
- CD164 (CD164 molecule)
- ADAMTS7 (ADAM metallopeptidase with thrombospondin type 1 motif 7)
- AURKA (aurora kinase A)
- CA12 (carbonic anhydrase 12)
- KIF5B (kinesin family member 5B)
- BMP2 (bone morphogenetic protein 2)
- ANK2 (ankyrin 2)
- PAICS (phosphoribosylaminoimidazole carboxylase and phosphoribosylaminoimidazolesuccinocarboxamide synthase)
- GCNT3 (glucosaminyl (N-acetyl) transferase 3, mucin type)
- ALDH4A1 (aldehyde dehydrogenase 4 family member A1)
- GTF2E2 (general transcription factor IIE subunit 2)
- CYP2A6 (cytochrome P450 family 2 subfamily A member 6)
- COL1A1 (collagen type I alpha 1 chain)
- ETV6 (ETS variant transcription factor 6)
- NRAS (NRAS proto-oncogene, GTPase)
- ATXN1 (ataxin 1)
- PLCB3 (phospholipase C beta 3)
- DOCK9 (dedicator of cytokinesis 9)
- CBFA2T2 (CBFA2/RUNX1 partner transcriptional co-repressor 2)
- ITGB4 (integrin subunit beta 4)
- VEGFD (vascular endothelial growth factor D)
- RECK (reversion inducing cysteine rich protein with kazal motifs)
- BATF (basic leucine zipper ATF-like transcription factor)
- CALM3 (calmodulin 3)
- ZNF473 (zinc finger protein 473)
- RETREG2 (reticulophagy regulator family member 2)
- DMD (dystrophin)
- FCAR (Fc alpha receptor)
- NUP133 (nucleoporin 133)
- ADAM5 (ADAM metallopeptidase domain 5 (pseudogene))
- RADX (RPA1 related single stranded DNA binding protein, X-linked)
- ECEL1 (endothelin converting enzyme like 1)
- LHFPL6 (LHFPL tetraspan subfamily member 6)
- CLIC3 (CLIC family member 3)
- GPLD1 (glycosylphosphatidylinositol specific phospholipase D1)
- ADD3 (adducin 3)
- AMOT (angiomotin)
- OXCT1 (3-oxoacid CoA-transferase 1)
- ZNF500 (zinc finger protein 500)
- TIMM17B (translocase of inner mitochondrial membrane 17B)
- COA1 (cytochrome c oxidase assembly factor 1)
- H1-1 (H1.1 linker histone, cluster member)
- GUK1 (guanylate kinase 1)
- GABRG2 (gamma-aminobutyric acid type A receptor subunit gamma2)
- NENF (neudesin neurotrophic factor)
- ANPEP (alanyl aminopeptidase, membrane)
- SUGCT (succinyl-CoA:glutarate-CoA transferase)
- AJAP1 (adherens junctions associated protein 1)
- ATP5PF (ATP synthase peripheral stalk subunit F6)
- ARTN (artemin)
- CACNA1I (calcium voltage-gated channel subunit alpha1 I)
- GFI1B (growth factor independent 1B transcriptional repressor)
- AHCYL2 (adenosylhomocysteinase like 2)
- MAPKAPK2 (MAPK activated protein kinase 2)
- ADCY2 (adenylate cyclase 2)
- SNHG20 (small nucleolar RNA host gene 20)
- GABRA2 (gamma-aminobutyric acid type A receptor subunit alpha2)
- DCAKD (dephospho-CoA kinase domain containing)
- ATP6V1D (ATPase H+ transporting V1 subunit D)
- H2BC8 (H2B clustered histone 8)
- PSMB10 (proteasome 20S subunit beta 10)
- DIMT1 (DIM1 rRNA methyltransferase and ribosome maturation factor)
- CRK (CRK proto-oncogene, adaptor protein)
- DEK (DEK proto-oncogene)
- WASF3 (WASP family member 3)
- CDH11 (cadherin 11)
- ERG28 (ergosterol biosynthesis 28 homolog)
- CPNE3 (copine 3)
- CACNG1 (calcium voltage-gated channel auxiliary subunit gamma 1)
- KIFBP (kinesin family binding protein)
- CDK2 (cyclin dependent kinase 2)
- RC3H2 (ring finger and CCCH-type domains 2)
- ADAMTS2 (ADAM metallopeptidase with thrombospondin type 1 motif 2)
- ATP5PB (ATP synthase peripheral stalk-membrane subunit b)
- STAT5B (signal transducer and activator of transcription 5B)
- CDH2 (cadherin 2)
- TOR1A (torsin family 1 member A)
- ALDH18A1 (aldehyde dehydrogenase 18 family member A1)
- C14orf93 (chromosome 14 open reading frame 93)
- DDB2 (damage specific DNA binding protein 2)
- CDK10 (cyclin dependent kinase 10)
- COLEC11 (collectin subfamily member 11)
- ZDHHC6 (zDHHC palmitoyltransferase 6)
- DLG1 (discs large MAGUK scaffold protein 1)
- ARFGEF1 (ARF guanine nucleotide exchange factor 1)
- ZSCAN18 (zinc finger and SCAN domain containing 18)
- FOXG1 (forkhead box G1)
- CASQ2 (calsequestrin 2)
- DGCR5 (DiGeorge syndrome critical region gene 5)
- CLPX (caseinolytic mitochondrial matrix peptidase chaperone subunit X)
- POLG2 (DNA polymerase gamma 2, accessory subunit)
- CAPN1 (calpain 1)
- RPL39L (ribosomal protein L39 like)
- CR2 (complement C3d receptor 2)
- ACOT7 (acyl-CoA thioesterase 7)
- RAB27A (RAB27A, member RAS oncogene family)
- ACTR5 (actin related protein 5)
- ARL4C (ARF like GTPase 4C)
- DSC2 (desmocollin 2)
- ARHGAP28 (Rho GTPase activating protein 28)
- UBE2L6 (ubiquitin conjugating enzyme E2 L6)
- CEP57 (centrosomal protein 57)
- AGGF1 (angiogenic factor with G-patch and FHA domains 1)
- CALU (calumenin)
- GMNN (geminin DNA replication inhibitor)
- IFNA2 (interferon alpha 2)
- ENPP1 (ectonucleotide pyrophosphatase/phosphodiesterase 1)
- ERBB2 (erb-b2 receptor tyrosine kinase 2)
- CHERP (calcium homeostasis endoplasmic reticulum protein)
- GUCY1A2 (guanylate cyclase 1 soluble subunit alpha 2)
- ARL6IP4 (ARF like GTPase 6 interacting protein 4)
- FBN1 (fibrillin 1)
- ZSCAN2 (zinc finger and SCAN domain containing 2)
- CYP1A1 (cytochrome P450 family 1 subfamily A member 1)
- CARS2 (cysteinyl-tRNA synthetase 2, mitochondrial)
